# LJP005 MCF7 3H-GSK-690693-10

Organism: Homo sapiens
Source: Enrichr library LINCS L1000 Chem Pert
Set type: genes differentially expressed after treatment with a drug or compound
Resource: https://clue.io/

Up-regulated or higher (72):
- ACP5 (acid phosphatase 5, tartrate resistant)
- ADIRF (adipogenesis regulatory factor)
- AKR1C3 (aldo-keto reductase family 1 member C3)
- ANPEP (alanyl aminopeptidase, membrane)
- AQP1 (aquaporin 1 (Colton blood group))
- ARID4B (AT-rich interaction domain 4B)
- AZGP1 (alpha-2-glycoprotein 1, zinc-binding)
- BANK1 (B cell scaffold protein with ankyrin repeats 1)
- BEX1 (brain expressed X-linked 1)
- BHLHE40 (basic helix-loop-helix family member e40)
- BLVRB (biliverdin reductase B)
- CCN1 (cellular communication network factor 1)
- CCN2 (cellular communication network factor 2)
- CDH1 (cadherin 1)
- COL18A1 (collagen type XVIII alpha 1 chain)
- COL3A1 (collagen type III alpha 1 chain)
- COL6A2 (collagen type VI alpha 2 chain)
- CPM (carboxypeptidase M)
- DLK1 (delta like non-canonical Notch ligand 1)
- EGR1 (early growth response 1)
- EIF5A (eukaryotic translation initiation factor 5A)
- ENPP2 (ectonucleotide pyrophosphatase/phosphodiesterase 2)
- F3 (coagulation factor III, tissue factor)
- FABP4 (fatty acid binding protein 4)
- FAS (Fas cell surface death receptor)
- FASN (fatty acid synthase)
- FHL1 (four and a half LIM domains 1)
- FYN (FYN proto-oncogene, Src family tyrosine kinase)
- GABRP (gamma-aminobutyric acid type A receptor subunit pi)
- GARRE1 (granule associated Rac and RHOG effector 1)
- GDF15 (growth differentiation factor 15)
- GJA1 (gap junction protein alpha 1)
- ID1 (inhibitor of DNA binding 1)
- IGFBP2 (insulin like growth factor binding protein 2)
- IGHM (immunoglobulin heavy constant mu)
- JUN (Jun proto-oncogene, AP-1 transcription factor subunit)
- KLF2 (KLF transcription factor 2)
- KRT19 (keratin 19)
- LAMP2 (lysosome associated membrane protein 2)
- LDB2 (LIM domain binding 2)
- LEPR (leptin receptor)
- MAN1A1 (mannosidase alpha class 1A member 1)
- MAPK13 (mitogen-activated protein kinase 13)
- MMP9 (matrix metallopeptidase 9)
- MSX1 (msh homeobox 1)
- MT1E (metallothionein 1E)
- MT1F (metallothionein 1F)
- MYC (MYC proto-oncogene, bHLH transcription factor)
- NQO1 (NAD(P)H quinone dehydrogenase 1)
- NR4A1 (nuclear receptor subfamily 4 group A member 1)
- OAT (ornithine aminotransferase)
- OLFM4 (olfactomedin 4)
- P4HB (prolyl 4-hydroxylase subunit beta)
- PLIN2 (perilipin 2)
- POLE2 (DNA polymerase epsilon 2, accessory subunit)
- PROM1 (prominin 1)
- RHOB (ras homolog family member B)
- S100P (S100 calcium binding protein P)
- SAT1 (spermidine/spermine N1-acetyltransferase 1)
- SERPINA1 (serpin family A member 1)
- SFN (stratifin)
- SFRP4 (secreted frizzled related protein 4)
- SLC25A14 (solute carrier family 25 member 14)
- SORBS3 (sorbin and SH3 domain containing 3)
- SORD (sorbitol dehydrogenase)
- SPARCL1 (SPARC like 1)
- SPRY1 (sprouty RTK signaling antagonist 1)
- TACSTD2 (tumor associated calcium signal transducer 2)
- TIE1 (tyrosine kinase with immunoglobulin like and EGF like domains 1)
- TPD52 (tumor protein D52)
- VWF (von Willebrand factor)
- XIST (X inactive specific transcript)

Down-regulated or lower (53):
ADAM28, ADO, ADRB2, APPBP2, ASS1, C14orf132, CADM1, CDC45, CEBPA, CELSR2, CHPT1, CST1, CXCL8, CYP1A1, EED, EIF5, GLUL, IFRD2, IGFBP5, IGHM, IGKV1-5, IGL, IGLJ3, IGLV1-40, IGLV2-23,
ISOC1, MAT2A, MYLK, NELL2, NOSIP, NVL, P3H2, PCM1, PDHX, PRKAR2B, RGS2, RIOX2, RNMT, SACM1L, SLC25A36, SLC5A3, SMAD3, SPINK5, SPP1, STOM, TBP, TFPI, TMEM45A, TOX3, TSEN2,
WNT5A, ZBED5, ZMYM2
